Organism: Homo sapiens
Source: Enrichr library Sciplex Drug Perturbation Signatures 2025
Set type: genes differentially expressed after treatment with a drug or compound
Resource: https://jaspar.elixir.no/

Up-regulated or higher (499):
ABCC1, ABCC5, ABCD3, ABL1, ABTB3, ACACA, ACER3, ACLY, ACTN4, ADAM10, ADD1, ADGRL2, ADH5, AEBP2, AKR1B10, AKR1C1, AKR1C2, ALDH1A1, ALDH3A1, ANAPC7, ANLN, ANXA1, ANXA11, ANXA2, AP5M1,
ARB2A, ARHGAP24, ARHGAP35, ARHGDIA, ARHGEF12, ARL4C, ASAP1, ASCC1, ASF1B, ASPH, ATL2, ATP6V0A1, ATP8B1, ATRN, ATRX, AUP1, B4GALT4, B4GALT5, BAIAP2L1, BASP1, BAZ2A, BCAT2, BCKDHB, BCL3, BDP1,
BICD1, BIRC5, BRD4, BRD7, BSG, BTRC, BUD23, CACNA2D1, CALM1, CALR, CAMK2D, CAMK2G, CAMKMT, CAPZA2, CASK, CASP8, CAVIN1, CBX1, CCAR1, CCDC14, CCDC88A, CCNY, CCT6A, CCT7, CD151,
CD63, CDC42BPB, CDC42SE2, CDCA7L, CEACAM6, CENPE, CENPF, CENPP, CFAP44, CGGBP1, CHD9, CHML, CISD3, CIZ1, CLEC16A, CLIC1, CLINT1, CLU, CMIP, CNBP, CNIH4, CNNM2, COL5A2, COQ8B, COX4I1,
COX6A1, COX6C, COX8A, CSE1L, CSGALNACT1, CSNK1D, CTCF, CUEDC1, CUL2, DBN1, DCAF6, DCAKD, DCBLD2, DDB2, DDOST, DENND4C, DHCR24, DHFR, DIAPH1, DICER1, DIP2B, DLGAP3, DNAL1, DNM1, DPP8,
DTL, DYNLRB1, DYRK1A, ECHS1, ECSIT, ECT2, EEF2, EEIG1, EFR3A, EHD1, EIF3F, EIF4B, EIF4G1, EIF5B, ELOVL5, ELOVL6, EP400, EPHX1, EREG, ESCO1, EVA1C, EZH1, FADS2, FAF1, FAM107B,
FAM13A, FAM177A1, FANCC, FASN, FAT1, FBXL20, FBXO17, FBXO36, FGFR1, FKBP2, FLNA, FLNB, FLOT2, FOXRED2, FRAS1, FRMD5, FTH1, FTL, FUBP1, GAPDH, GCLM, GNG12, GNPDA1, GPAA1, GPATCH4,
GPBP1, GPC1, GPRC5A, GPX2, GRAMD1B, GRIN2B, GRIN2D, GSTP1, GTF2A2, GTSE1, GULP1, HADHB, HECTD1, HECW1, HLA-B, HNRNPA3, HNRNPAB, HNRNPU, HOOK3, HSF1, HSP90B1, HUWE1, ICE1, ICMT, IER5L,
IFT88, IGF2BP1, IGFBP6, INF2, INTS1, ITCH, ITGAV, ITGB1, ITGB3BP, ITPRIP, JAZF1, JPT1, KCTD13, KDELR1, KDM5A, KIDINS220, KIF13B, KIF4A, KPNA2, KRT8, KTN1, LATS1, LDLR, LDLRAD3, LHFPL2,
LIN9, LMAN2, LMNA, LRP10, LRPAP1, LRRC59, LTAP1, MACF1, MAGI3, MAGT1, MAML3, MAP1B, MAP3K1, MAP3K13, MAP3K14, MAP4, MAP7D2, MAPK8IP3, MARCHF7, MARCKS, MBTD1, MED27, MELK, METTL23, MGST3,
MKI67, MLEC, MLH1, MLLT10, MLLT11, MRNIP, MRTFA, MRTFB, MSI2, MTUS1, MUC13, MUSK, MYCBP2, MYO1E, N4BP2L2, NAA15, NAP1L4, NCAPD2, NCLN, NCOA3, NCOA7, NCOR2, NDRG3, NEDD4L, NFATC2IP,
NFATC3, NFIB, NHLRC2, NME7, NOC2L, NOTCH3, NPRL3, NQO1, NR1H2, NR3C1, NRCAM, NRIP1, NSD2, NTN4, NUDC, NUDT9, NUMB, NUP153, NUP88, NUSAP1, OAS1, OAZ1, OGFOD3, OLA1, OST4,
P3H4, PALB2, PARD3, PARD6B, PARK7, PARP1, PDE3A, PDIA6, PDLIM5, PES1, PFN1, PHC3, PHF19, PHGDH, PHKA2, PIBF1, PICALM, PKM, PKN2, PLEKHA8, PMS1, POGLUT1, POTEF, PPARG, PPIB,
PPP1CA, PPP2R5C, PPP4R3B, PRKACB, PRKCE, PRKD2, PRKD3, PSMA3, PSMB6, PSMC4, PSME4, PTK2B, PTMA, PTPN12, PTTG1IP, PUS7, RABEPK, RAD51B, RANBP2, RBBP4, RBMS2, REEP5, RHBDF2, RHOBTB1, RHOC,
RNF130, RNF168, RNF19A, ROBO1, RPL13A, RPL14, RPL18, RPL29, RPL31, RPL36A, RPLP1, RPS21, RPSA, RRP36, RRP7A, RSL1D1, S100A10, S100A4, S100A6, SACS, SCAP, SCARA5, SCN8A, SELENOO, SEPTIN10,
SETD1B, SETD7, SH3D19, SIK3, SKIC3, SLC11A2, SLC16A3, SLC25A21, SLC38A6, SLCO3A1, SLF2, SLIT3, SMC3, SMG6, SMYD3, SNF8, SNRPB, SPATA17, SPTBN1, SRBD1, SRSF4, SSBP1, SSH2, SSR1, SSR4,
ST8SIA4, STAM2, STAU2, STIM1, STIP1, STK38, SUCLG1, SUZ12, SVIL, SYMPK, SYT1, TAF3, TALDO1, TANK, TBC1D4, TBC1D5, TBCD, TC2N, TCOF1, TCTN3, TENT4A, TGFBR2, TGOLN2, THRA, THUMPD2,
TIMM50, TKT, TLE1, TLN1, TM4SF18, TMBIM6, TMEM87A, TMOD3, TMPO, TMSB10, TNPO1, TOM1L1, TOP1, TOP2A, TPM3, TPM4, TPX2, TSPAN3, TUBA1B, TUBB, TUBB4B, TUFM, TUT4, TXLNG, TXNDC15,
U2SURP, UBAP2, UBC, UBE2E1, UBE2G1, UBE2H, UBL4A, UBOX5, UBXN2A, UCHL1, UGDH, UIMC1, UNC93B1, UNKL, USP47, UTP20, UTP4, VASP, VHL, VIM, VIRMA, VPS13B, VPS51, VPS72, VRK3,
VTA1, WASF2, WDR33, WDR47, WDR54, WDR82, WEE1, XPO1, YEATS2, ZC3H13, ZCCHC2, ZDHHC12, ZFAND3, ZFHX3, ZFP36L1, ZHX3, ZMYM4, ZNF260, ZNF280D, ZNF518A, ZNF573, ZNF710, ZNF791, ZZEF1

Down-regulated or lower (498):
ABCC3, ABCC4, ABHD3, ABL2, ACSL3, ACTN1, ACTR2, ACTR3, ADAM17, ADCY6, AGAP1, AGFG1, AHDC1, AHNAK2, AK8, AKAP10, AKAP12, AKAP13, AKAP9, AKT3, ALDH7A1, ANKH, ANKRD17, ANKRD27, ANO6,
ANXA4, AP2B1, ARHGAP11B, ARHGAP26, ARHGEF28, ARID1A, ARIH1, ARL15, ARMC9, ARMH3, ARPC2, ASH1L, ATG7, ATP11C, ATP1B3, ATP2A2, ATP9A, ATXN1, ATXN2, AVL9, BARD1, BAZ1A, BCAR3, BICC1, BICDL1,
BIRC6, BNIP2, BRI3BP, BRIP1, BTBD7, CA12, CACNA1D, CAMK1D, CARM1, CARMIL1, CCND3, CCNI, CCT4, CD2AP, CD44, CD46, CD59, CDC27, CDC42BPA, CDC73, CDK19, CDK5RAP1, CDYL, CELF1, CEP89,
CERS6, CHCHD3, CHD1, CHD6, CHD7, CLIP1, CLTC, CNKSR3, CNTN1, CNTNAP3B, COG5, COL27A1, COL4A3, COL4A4, COPA, CPLX2, CPT1A, CSDE1, CTBP2, CTNNBL1, CTSD, CUL3, CUL5, CUX1, CYFIP1,
CYFIP2, CYTH1, D2HGDH, DCAF7, DDX6, DENND1A, DENND5B, DGKH, DHRS3, DNAAF9, DNAJC13, DNMT3A, DOCK1, DOP1B, EGFR, EGR1, EHBP1, EIF3A, EIF4G2, ELF3, EML2, EML4, ENAH, EPRS1, ERBB3,
ERC1, ERCC3, ERN1, ERRFI1, ETNK1, ETV6, EXOC6, FAM135A, FAM13B, FAM20B, FARP2, FBXO11, FBXO28, FCGBP, FER, FGD6, FILIP1, FIS1, FN1, FNBP4, FOXK1, FOXN2, FOXP1, FRMD3, FSTL4,
FTSJ3, GALNT10, GBE1, GCC2, GCNT2, GDI2, GFM1, GFPT1, GLIS3, GLS2, GPATCH8, GPC6, GPCPD1, GPR135, GPR39, GRB14, HDGF, HEATR5A, HECTD4, HERC4, HIP1, HNRNPC, HSPA8, ICE2, IGF1R,
IGF2BP3, IL1R1, IL6ST, IMMP2L, IPO9, IQGAP1, ITGA3, ITGB5, ITPKC, JMJD1C, KANSL1, KATNBL1, KIAA0319, KIF13A, KIF3B, KIFC3, KLF12, KLHDC10, KMT2E, KMT5B, KPNA4, KRT81, KYNU, LAPTM4B, LARP4B,
LCLAT1, LGALS12, LGR4, LIMCH1, LIMD1, LMBR1, LPCAT3, LPGAT1, LPP, LRCH3, LRP6, LTBR, LUC7L3, MAP3K2, MAP4K3, MAP4K4, MAP4K5, MAPK1IP1L, MARK3, MED13, MED13L, MEF2A, METTL16, MGRN1, MITF,
MLF2, MMAB, MPRIP, MRI1, MRPL13, MTHFD1L, MYO18A, MYO19, MYO1D, MYO6, MYO9A, MYOF, NAP1L1, NARS1, NBEAL1, NCKAP1, NCOA1, NCOA2, NCOR1, NDUFAF6, NEDD4, NEK1, NFAT5, NFIA, NGLY1,
NHSL1, NIPBL, NRG1, NSD1, NSD3, NT5C2, NTRK3, OGA, OTUD7B, P4HB, PA2G4, PABPC1, PALS1, PALS2, PAPPA, PAPSS2, PARD3B, PARN, PATJ, PCCA, PCDHB16, PCNX1, PCNX2, PDE10A, PDE4D,
PDE7B, PDE8A, PDSS2, PGK1, PHACTR2, PHB1, PHIP, PHPT1, PIKFYVE, PKIG, PKP4, PLA2G4A, PLCB4, PLD3, PLEC, PLEKHG2, PLIN3, PM20D1, POGZ, POM121, POM121C, PPCDC, PPP1R13B, PPP1R9A, PPP2R3C,
PPP2R5E, PPP4R3A, PRKAG1, PRKAR1A, PRKDC, PRKRIP1, PROC, PROCR, PRRC2C, PRTG, PSD3, PTEN, PTK2, PTPN2, PTPN3, PTPRA, PTPRG, PTPRK, PTPRM, PUM1, QRICH1, RAB11FIP1, RAB1A, RAB31, RAB3GAP2,
RAB6A, RABGAP1, RACK1, RAI1, RANBP17, RAPH1, RASAL2, RASSF3, RB1CC1, RBFOX2, RBFOX3, RBM14-RBM4, RBM3, RBM6, RC3H2, RERE, REV3L, RGS20, RILPL1, RNF115, RNF145, RNF213, RNF217, RNF38, RNF4,
RORA, RPL12, RPL15, RPL23, RPL27A, RPL28, RPL30, RPL7A, RPLP2, RPS11, RPS12, RPS15, RPS17, RPS20, RPS4X, RPS5, RPS8, RPTOR, RRAS2, RREB1, RSL24D1, RTN4, S100A11, SCAF11, SDCCAG8,
SEC13, SEC16A, SEL1L, SENP6, SEPTIN6, SEPTIN7, SERPINB6, SET, SFSWAP, SFTPA2, SH3KBP1, SHANK2, SHLD2, SHPRH, SKAP2, SLC16A1, SLC22A3, SLC23A1, SLC2A3, SLC35B4, SLC39A9, SLC4A2, SLC7A11, SLTM, SMAD5,
SMC6, SND1, SNRNP200, SNX6, SOS1, SPATS2, SPIDR, SPOP, SPPL2A, SPPL3, SPRED2, SQSTM1, SRGAP1, SRPK2, SRSF10, STAT3, STK24, STX8, SUCLG2, SUMO1, SUPT16H, SUPT5H, SYNE2, SYT17, TANC1,
TAOK1, TAOK3, TASOR, TASOR2, TAX1BP1, TBC1D22A, TBC1D8, TBC1D9B, TBCE, TBL1XR1, TCEA1, TCF12, TCF7L2, TESC, TET3, TFPI, THRB, THSD4, TJP1, TLK2, TMED10, TMEM131, TMEM135, TNFRSF10B, TNRC18,
TNRC6A, TNRC6B, TNS3, TOP3A, TPI1, TPM1, TPR, TPT1, TRAPPC9, TRIM44, TSC22D2, UACA, UBAP1, UBASH3B, UBE2E2, UBE3C, UBE4B, UBTF, UEVLD, UPF3B, USP14, USP32, USP34, USP6NL, UTRN,
VCAN, VCL, VPS54, VTI1A, VWA8, WDPCP, WWOX, XPR1, YIPF4, YWHAE, YWHAZ, ZBTB20, ZBTB7A, ZC3H14, ZCCHC7, ZFAND6, ZMYM2, ZNF236, ZNF254, ZNF33A, ZNF367, ZNRF3, ZSWIM6

Set: A549 BRD4770 100NM 24H
